# KU-C103656

Organism: Homo sapiens
Source: Enrichr library LINCS L1000 Chem Pert Consensus Sigs
Set type: genes differentially expressed after treatment with a drug or compound
Resource: https://maayanlab.cloud/sigcom-lincs/#/Download

Up-regulated or higher (246):
CAPN2, PLPP2, SPINK5, SCUBE2, GCLM, TRIM29, ESR1, MAFB, SERPINB2, SCYL2, HSPB8, ITGA6, CAST, PLEKHJ1, IL1RN, TGFA, PNMA1, WWC1, UCHL1, ALDH3A1, GSR, CHMP4A, CRIP1, EHD4, OSBPL11,
SCGB2A1, EMP1, CALML3, KRT13, SPC25, CLU, GALNT12, S100A10, CSTA, MATN2, CAV2, EPCAM, SAMHD1, RND3, SLC35F2, EIF4G1, MKNK2, CASP2, CFD, CXADR, LAP3, IL6R, PLIN1, CST3, PLAAT4,
KRT6A, CYP4B1, CEACAM6, KLK11, KRCC1, SFN, TAF9B, MLF1, SLC5A6, CD14, FCGBP, KLK10, KRT15, NKX3-1, PDE8B, SCO2, PRR7, CBR3, CCL20, APOBEC3A, HMOX1, CHEK1, SPAG5, WFDC2, POSTN,
KIF20A, CPD, IFIH1, PCOLCE2, CCNA2, MZT2A, ANXA1, MAP4K4, HACD3, FGFBP1, PODXL, SLPI, MAMLD1, KCTD12, TP63, RAD23B, STEAP3, MALL, FKBP9, DLAT, RAB25, S100A9, BAG3, TPSB2, NR0B1,
CD93, CDCA4, SOX17, HIP1, KRT14, KLK8, MT1X, ADIPOQ, FZD10, KIF14, LYPD1, NR2F6, MBD2, HERC5, LMO4, EIF5, RDX, TACSTD2, TRIP13, AKR1B10, HIPK3, MAGEA6, AZGP1, RBMS1, IL27RA,
VTCN1, ISG15, PI3, AHNAK2, IFT57, CSF1R, HERC6, CXCL13, CKS2, STXBP6, F2RL1, TYRP1, CAV1, FDX1, NMI, ESRP1, CCDC86, LSM5, HP, POLR2I, AKR1C3, PTHLH, FERMT1, CX3CR1, GPX3,
PSMD11, SPARCL1, RPP38, GATA3, ACKR1, NOP56, SYNM, NQO1, ALDH3B2, CD9, TIMM8B, TXN, BUB1, DLGAP5, KIF5C, CYP1A1, PKP1, CLDN8, ANXA2, S100A11, PSMB8, KRT5, LAMP3, ZW10, AKR1C1,
NRIP3, COL15A1, RETREG1, UGDH, EXOC5, CACYBP, MCM10, IKBKE, CKAP4, KIF18A, SPRR3, PIP, KLF5, LRIF1, SCGB2A2, MKI67, AKR1C2, CCL19, RPRD1A, VWF, PLAC8, IFIT1, CES1, RIPK4, CEP55,
CAPRIN1, HEBP2, CD3D, TRIM14, RBM34, TXNRD1, JAG2, SYBU, ZC3HAV1, DEFB1, ME2, BAD, DKK1, JAG1, SPRR2B, NOP16, NOLC1, CX3CL1, ZC3H4, MAGEA12, MYOF, BSCL2, STEAP1, TRIM16, G0S2,
KRT19, HADH, TNFSF10, HPSE, LTF, LCN2, TSPAN7, CDH3, FXYD3, MGP, GPX2, GALNT3, SPRR1B, SPR, DYNLL1, MMP7, COBL, PLLP, SAMD9, ADGRG6, RBBP8

Down-regulated or lower (247):
A2M ABAT ACADVL ACP5 ADAMTS1 ADAMTS5 ADCY9 ADGRF5 AGTR1 AKR7A2 AKR7A3 ALDH2 ALDOB AMIGO2 AMT AP3S1 APOD ARL6IP1 ARMCX1 ARPP19 ARPP21 ATP5PD ATP6V0A1 ATP8A1 BACH1
BASP1 BICC1 BLNK BNIP3 C2CD5 CA2 CALCOCO1 CALR CAMK2N1 CAPN3 CASD1 CCL22 CCL4 CCN2 CCND2 CCNG2 CD46 CDH11 CDK19 CEMIP CENPT CHGB CHN2 CLIC4 CLIC5
COL11A1 COL21A1 COL4A5 COLEC12 CPM CREB3L2 CXCL12 CYTIP DACT1 DCN DLD DNAJA3 DNAJB14 DRAM1 DSE DST DUSP2 EFNB2 EGR3 EMX2 ENC1 ENPP2 ENPP4 EPHA3 ETFA
EXT1 FASN FCGR3B FILIP1L FN1 FOSL2 FOXF1 GAS1 GATM GDF15 GGA3 GLT8D2 GOLGA8A GPATCH8 GPC4 GRAMD2B GREM1 HEPH HERC1 HILPDA HLA-DQA1 HOXA10 HS3ST2 HSD11B1 HSPA13
IDI1 IFITM1 IFITM2 INHBA IRS2 ISLR JMJD1C KAT2B KRAS L1CAM LAMB1 LDB2 LDOC1 LOXL2 LPAR1 MAF MAN1A1 MAP4K3 MAP7 MAPK6 MAPK8IP3 MAPKAPK2 MBNL2 MBOAT7 MCOLN1
MED24 MITF MMP19 MOXD1 MSMO1 NBL1 NFIL3 NID2 NNMT NPIPB3 NPTX2 NPY NR2C1 NR4A1 NR4A3 NUP58 NUP85 OSBPL10 P4HA1 PCCA PCK1 PDE1A PDE2A PDGFD PDGFRA
PEG10 PEG3 PER1 PHACTR1 PILRB PKD2 PKM PLA2G7 PLAGL1 PLAT PLAU PLCL1 PLEK PLEKHA5 PLIN2 PPP1R16B PRP4K PRRG1 PTGIS PTPRD PTPRO QPRT RAB40B RAP1GAP2 RAP2A
RCAN2 RFTN1 RGS1 RGS4 RHOBTB3 RNASE1 RTN2 RUBCNL SACM1L SCG5 SDC2 SEC14L1 SECISBP2L SELENOP SEMA6A SERPINB6 SERPINE2 SESN1 SGCE SIK1 SLC16A6 SLC19A2 SLC2A1 SLC38A1 SLC38A2
SLC46A3 SLC75A1 SMAD7 SMPDL3A SNAI2 SPCS3 SPOCK1 SPON2 SPRY1 SPRY4 SRGN SRRM2 SST ST6GALNAC5 STMN2 STOM SULT1C2 TAC1 TACC1 TBX3 TCF21 TFPI TFRC TGFB1I1 TGFBI
THBS1 THY1 TIMM9 TIMP3 TLE4 TMT1A TOX3 TPCN1 TPM2 TRAF5 TRIM2 TSPAN8 VCAM1 VPS13C WBP2 ZBTB18 ZBTB20 ZEB1 ZFPM2 ZNF331 ZNF586 ZNF91
